# ELK3

Organism: Homo sapiens
Source: Harmonizome dataset CM4AI KOLF21J CRISPRi Gene Perturbation Atlas
Set type: gene perturbation
Association: gene-gene perturbation associations by differential expression of gene A following perturbation of gene B
Measurement: gene expression by RNA-seq

ELK3, ETS-domain protein (SRF accessory protein 2). This gene encodes a member of the ETS-domain transcription factor family and the ternary complex factor (TCF) subfamily. Proteins in this subfamily regulate transcription when recruited by serum response factor to bind to serum response elements. This protein is activated by signal-induced phosphorylation; studies in rodents suggest that it is a transcriptional inhibitor in the absence of Ras, but activates transcription when Ras is present. Alternate splicing results in multiple transcript variants. [provided by RefSeq, Jan 2015] (NCBI Entrez Gene Database, 2004)

Increased expression (240):
ASB15, SSTR5, NUGGC, MYCT1, CXCL1, POSTN, RGL4, SHISA7, FAM229A, COPZ2, HBZ, GDNF, MTTP, SLC6A4, NXPH4, TM4SF1, DPEP2, KRT23, MRPL53, OR10A2, ADTRP, GSTM5, GJB3, B3GNT6, PRDM16,
ASCL3, NLRP1, STOML3, GPR17, TMEM215, KCNK15, ANGPTL5, PF4V1, TMEM156, KCNH3, ZC3H11B, IRX4, CPLX4, HLA-DPA1, HMX3, KCNU1, NWD1, FGF7, PCDHGA12, IL23R, DHRS9, PITX3, ANKRD2, CLEC12A, TMEM278,
TMEM271, DDC, BGN, ZAR1, RAG1, GPX6, CXCL13, SPRR2F, SLC2A2, TMPRSS6, GASK1B, NSG2, EPCIP, STRIT1, H3C13, CD8B2, RHEX, MUCL3, H2AC1, SPDYE9, CLXN, LORICRIN, MIOX, ARMC2, MYH13,
NHLRC1, ERVFRD-1, NXPE4, TRIM60, PCDHB11, REG4, PCDHA3, ATP13A5, HLF, MYH15, RNF113B, GRAP, TSPAN1, GCSAM, ARMCX5-GPRASP2, DYNAP, PXDC1, ABCB11, PIWIL1, KLRF1, ZAN, LILRA4, CYP2W1, EFCAB9, TREH,
CLEC4D, IL36R, GABRR2, TTC9B, BAHCC1, NUPR1, ALOXE3, SLC22A24, CPA2, CPA5, KCNS1, ARR3, RETNLB, VWA7, CXCR4, FAM163A, GOLGA6A, HAVCR1, SPINK9, SIAH3, RAB40AL, FBXO47, SLC6A20, OR4D2, UBXN10,
CITED1, IL26, MEPE, DKK1, GCNT3, LY6G6C, DLX5, GDPD3, UTS2R, ITGAD, PTPN20, CEL, SLC4A1, CYP3A5, TPPP3, CLEC9A, MORN5, CRTAM, MAGEA9B, CH25H, RSAD2, HS3ST6, KCNK7, CABP7, MBOAT4,
APOL5, CARD6, OR9Q1, TOPAZ1, DNAJC22, PXT1, TBC1D26, ERP27, EPO, PIK3C2G, MR1, SMKR1, CERKL, CST1, C18orf63, RAD51AP2, RHAG, PDE7B, JAKMIP1, MID2, ARHGEF39, DHRS2, RPS27, HAGHL, SDAD1,
MRPL32, MFSD11, KCTD11, ZNF891, WDR93, RAD1, PPCS, NAPA, PRDX2, C1orf202, PIAS3, SFT2D3, FAT1, PDGFB, ARSI, SYBU, CSDC2, SPINK1, LRRC26, MDGA1, DAB2IP, ANP32E, ECH1, RMDN1, C3orf38,
SPOCK2, FSCN1, SETD2, SH2B3, DVL2, PGRMC1, TTLL1, MRPL13, DLL1, SLC11A1, COL19A1, ARPIN, DDX1, LRRC57, AEN, GID4, SERPING1, COMMD2, TRIM23, PCDHGC3, KLHDC10, RPS21, AP1G1, NDUFA1, PCMT1,
TGIF1, LITAF, MOSPD2, TSPAN17, POMGNT1, PPARGC1A, NAIP, CBFA2T2, HEBP2, BAK1, CALM1, ZNF821, HECW2, H2AC7, AKR1E2

Decreased expression (122):
- SPACA9 (sperm acrosome associated 9)
- CRYGN (crystallin gamma N)
- MMP28 (matrix metallopeptidase 28)
- OIT3 (oncoprotein induced transcript 3)
- NWD2 (NACHT and WD repeat domain containing 2)
- SLC10A6 (solute carrier family 10 member 6)
- ANKRD45 (ankyrin repeat domain 45)
- NPB (neuropeptide B)
- NRSN1 (neurensin 1)
- TMEM184A (transmembrane protein 184A)
- RASGRF1 (Ras protein specific guanine nucleotide releasing factor 1)
- DCST1 (DC-STAMP domain containing 1)
- UAP1L1 (UDP-N-acetylglucosamine pyrophosphorylase 1 like 1)
- SYTL3 (synaptotagmin like 3)
- AOC3 (amine oxidase copper containing 3)
- SLC22A13 (solute carrier family 22 member 13)
- ADAMTSL4 (ADAMTS like 4)
- TNFAIP6 (TNF alpha induced protein 6)
- MYOCOS (myocilin opposite strand)
- ARC (activity regulated cytoskeleton associated protein)
- SMTNL1 (smoothelin like 1)
- SERTAD4 (SERTA domain containing 4)
- SLC35D3 (solute carrier family 35 member D3)
- ZNF597 (zinc finger protein 597)
- ZNF99 (zinc finger protein 99)
- C7orf78 (chromosome 7 open reading frame 78)
- ENPP3 (ectonucleotide pyrophosphatase/phosphodiesterase 3)
- PTX3 (pentraxin 3)
- TBX15 (T-box transcription factor 15)
- RASSF10 (Ras association domain family member 10)
- SLC30A7 (solute carrier family 30 member 7)
- TAL2 (TAL bHLH transcription factor 2)
- LPAR5 (lysophosphatidic acid receptor 5)
- SLC24A5 (solute carrier family 24 member 5)
- OR2F1 (olfactory receptor family 2 subfamily F member 1)
- S100A14 (S100 calcium binding protein A14)
- RRH (retinal pigment epithelium-derived rhodopsin homolog)
- DDTL (D-dopachrome tautomerase like)
- SOSTDC1 (sclerostin domain containing 1)
- MESP1 (mesoderm posterior bHLH transcription factor 1)
- BOLL (boule RNA binding protein)
- KIFC2 (kinesin family member C2)
- OR56A1 (olfactory receptor family 56 subfamily A member 1)
- MXRA7 (matrix remodeling associated 7)
- GRPR (gastrin releasing peptide receptor)
- RAB15 (RAB15, member RAS oncogene family)
- MELTF (melanotransferrin)
- ASXL3 (ASXL transcriptional regulator 3)
- EPHA7 (EPH receptor A7)
- GBF1 (golgi brefeldin A resistant guanine nucleotide exchange factor 1)
- IGF2BP3 (insulin like growth factor 2 mRNA binding protein 3)
- H4C2 (H4 clustered histone 2)
- RAB24 (RAB24, member RAS oncogene family)
- HDAC10 (histone deacetylase 10)
- MMAA (metabolism of cobalamin associated A)
- KLHL12 (kelch like family member 12)
- SUV39H1 (SUV39H1 histone lysine methyltransferase)
- TRAP1 (TNF receptor associated protein 1)
- GEMIN4 (gem nuclear organelle associated protein 4)
- NUDT9 (nudix hydrolase 9)
- SON (SON DNA and RNA binding protein)
- SPMIP8 (sperm microtubule inner protein 8)
- MAOB (monoamine oxidase B)
- MOB3C (MOB kinase activator 3C)
- ZBTB6 (zinc finger and BTB domain containing 6)
- PPP3CA (protein phosphatase 3 catalytic subunit alpha)
- PLAGL2 (PLAG1 like zinc finger 2)
- TMEM266 (transmembrane protein 266)
- FECH (ferrochelatase)
- BCL10 (BCL10 immune signaling adaptor)
- TTYH1 (tweety family member 1)
- TDRD3 (tudor domain containing 3)
- KIF26B (kinesin family member 26B)
- KIF27 (kinesin family member 27)
- INPP4A (inositol polyphosphate-4-phosphatase type I A)
- RFX1 (regulatory factor X1)
- MED15 (mediator complex subunit 15)
- AFAP1 (actin filament associated protein 1)
- APPBP2 (amyloid beta precursor protein binding protein 2)
- MPZ (myelin protein zero)
- POPDC1 (popeye domain cAMP effector 1)
- AFMID (arylformamidase)
- CARD14 (caspase recruitment domain family member 14)
- IRF7 (interferon regulatory factor 7)
- DLEC1 (DLEC1 cilia and flagella associated protein)
- TMEM132B (transmembrane protein 132B)
- FOXP1 (forkhead box P1)
- CMTM4 (CKLF like MARVEL transmembrane domain containing 4)
- RABL3 (RAB, member of RAS oncogene family like 3)
- GDA (guanine deaminase)
- OXTR (oxytocin receptor)
- NOP2 (NOP2 nucleolar protein)
- GABRA1 (gamma-aminobutyric acid type A receptor subunit alpha1)
- GOLPH3 (golgi phosphoprotein 3)
- SPIDR (scaffold protein involved in DNA repair)
- BCL11A (BCL11 transcription factor A)
- PRIM2 (DNA primase subunit 2)
- KRTCAP2 (keratinocyte associated protein 2)
- DRC8 (dynein regulatory complex subunit 8)
- BCL2L2 (BCL2 like 2)
- LRCH1 (leucine rich repeats and calponin homology domain containing 1)
- IGF1R (insulin like growth factor 1 receptor)
- RIC3 (RIC3 acetylcholine receptor chaperone)
- ATP2B1 (ATPase plasma membrane Ca2+ transporting 1)
- ENKD1 (enkurin domain containing 1)
- APLP1 (amyloid beta precursor like protein 1)
- DNAH11 (dynein axonemal heavy chain 11)
- BNC2 (basonuclin zinc finger protein 2)
- MECOM (MDS1 and EVI1 complex locus)
- PNRC2 (proline rich nuclear receptor coactivator 2)
- ELK3 (ETS transcription factor ELK3)
- LPGAT1 (lysophosphatidylglycerol acyltransferase 1)
- BEND6 (BEN domain containing 6)
- PLSCR4 (phospholipid scramblase 4)
- ADGRG5 (adhesion G protein-coupled receptor G5)
- CYLD (CYLD lysine 63 deubiquitinase)
- PRICKLE2 (prickle planar cell polarity protein 2)
- IDO1 (indoleamine 2,3-dioxygenase 1)
- ACO1 (aconitase 1)
- PNCK (pregnancy up-regulated nonubiquitous CaM kinase)
- LEAP2 (liver enriched antimicrobial peptide 2)
- TBKBP1 (TBK1 binding protein 1)
